Organism: Homo sapiens
Source: Enrichr library LINCS L1000 Chem Pert
Set type: genes differentially expressed after treatment with a drug or compound
Resource: https://clue.io/

Up-regulated or higher (35):
SLC2A10, TSPAN13, COL8A2, SHROOM2, ST6GAL1, RAB15, ALDH3A2, GRWD1, CDC50B, MMP11, SCNN1A, CA1, CDH1, TNNC1, TNNT1, IGL, SDC1, NRCAM, CAMK2N1, SDC2, YWHAE, ITM2C, CYP51A1, RPS4Y1, CLEC11A,
FKBP1B, CA12, SLC47A1, PRKCH, SEL1L3, NRN1, NDRG1, BLVRB, HPGD, DNAJC12

Down-regulated or lower (75):
- ADO (2-aminoethanethiol dioxygenase)
- ADRB2 (adrenoceptor beta 2)
- AHR (aryl hydrocarbon receptor)
- APOD (apolipoprotein D)
- AREG (amphiregulin)
- AZGP1 (alpha-2-glycoprotein 1, zinc-binding)
- BIRC3 (baculoviral IAP repeat containing 3)
- BTBD3 (BTB domain containing 3)
- BTG1 (BTG anti-proliferation factor 1)
- CALML5 (calmodulin like 5)
- CBR3 (carbonyl reductase 3)
- CCNE2 (cyclin E2)
- CCNF (cyclin F)
- CD24 (CD24 molecule)
- CEBPB (CCAAT enhancer binding protein beta)
- CST1 (cystatin SN)
- CST3 (cystatin C)
- CYP1B1 (cytochrome P450 family 1 subfamily B member 1)
- DCLRE1C (DNA cross-link repair 1C)
- DDIT4 (DNA damage inducible transcript 4)
- DKK1 (dickkopf Wnt signaling pathway inhibitor 1)
- DNAJB1 (DnaJ heat shock protein family (Hsp40) member B1)
- DNMBP (dynamin binding protein)
- DPT (dermatopontin)
- DUSP4 (dual specificity phosphatase 4)
- DUSP6 (dual specificity phosphatase 6)
- E2F2 (E2F transcription factor 2)
- EGFR (epidermal growth factor receptor)
- EGR2 (early growth response 2)
- EGR3 (early growth response 3)
- ELK3 (ETS transcription factor ELK3)
- ENC1 (ectodermal-neural cortex 1)
- EREG (epiregulin)
- ETS2 (ETS proto-oncogene 2, transcription factor)
- F3 (coagulation factor III, tissue factor)
- FASTKD5 (FASTK mitochondrial RNA regulator 5)
- FOSL1 (FOS like 1, AP-1 transcription factor subunit)
- FZD7 (frizzled class receptor 7)
- GEM (GTP binding protein overexpressed in skeletal muscle)
- GSPT2 (G1 to S phase transition 2)
- HES1 (hes family bHLH transcription factor 1)
- HMGA2 (high mobility group AT-hook 2)
- HNRNPDL (heterogeneous nuclear ribonucleoprotein D like)
- ID1 (inhibitor of DNA binding 1)
- IER3 (immediate early response 3)
- IFI27 (interferon alpha inducible protein 27)
- IFNGR1 (interferon gamma receptor 1)
- IRS2 (insulin receptor substrate 2)
- JAG1 (jagged canonical Notch ligand 1)
- KHDC4 (KH domain containing 4, pre-mRNA splicing factor)
- KLF9 (KLF transcription factor 9)
- KYNU (kynureninase)
- LAPTM4B (lysosomal protein transmembrane 4 beta)
- MGP (matrix Gla protein)
- MYC (MYC proto-oncogene, bHLH transcription factor)
- NET1 (neuroepithelial cell transforming 1)
- NFIL3 (nuclear factor, interleukin 3 regulated)
- NFKBIA (NFKB inhibitor alpha)
- NOTCH2 (notch receptor 2)
- PARP2 (poly(ADP-ribose) polymerase 2)
- PHLDA1 (pleckstrin homology like domain family A member 1)
- PLK2 (polo like kinase 2)
- RPP38 (ribonuclease P/MRP subunit p38)
- SLCO4A1 (solute carrier organic anion transporter family member 4A1)
- SMAD3 (SMAD family member 3)
- SOCS1 (suppressor of cytokine signaling 1)
- SOX9 (SRY-box transcription factor 9)
- SPRY2 (sprouty RTK signaling antagonist 2)
- TAF1D (TATA-box binding protein associated factor, RNA polymerase I subunit D)
- TENT5A (terminal nucleotidyltransferase 5A)
- TGFBR3 (transforming growth factor beta receptor 3)
- THBS1 (thrombospondin 1)
- TIMP1 (TIMP metallopeptidase inhibitor 1)
- TIPARP (TCDD inducible poly(ADP-ribose) polymerase)
- TM4SF1 (transmembrane 4 L six family member 1)

Set: LJP005 MDAMB231 3H-mitoxantrone-10
